BRD-K42918627_GSK-2126458_HS578T_24_h_1.11_um
Homo sapiens, Harmonizome dataset LINCS L1000 CMAP Signatures of Differentially Expressed Genes for Small Molecules

Set type: small molecule perturbation
Association: gene-small molecule associations by differential expression of gene following small molecule perturbation
Measurement: gene expression by L1000 assay

Increased expression (177):
1060P11.3, ABCG1, ADIRF, AKT3, AMIGO2, ANGPTL2, ANKRD36B, ANXA4, APOD, AREG, ARG1, ASPN, AZGP1, BCL11A, BCL11B, C5AR1, CAMLG, CAPRIN2, CBX7, CCN2, CCNB1IP1, CCNG2, CD9, CDC25B, CDC42EP3,
CDH11, CDK19, CDKN1A, CEACAM6, CHN2, CIRBP, CITED2, CLC, CLDN1, CLEC2B, CLEC7A, COBLL1, COLEC11, COMP, CREBL2, CSGALNACT1, CST1, CTSK, CXADR, DDX3Y, DIAPH2, DKK1, DKK3, DPYSL3, DUSP4,
DUSP6, EFNA1, EPB41L4B, EPHA4, EVI2A, F13A1, F2R, F2RL1, FAM8A1, FGF13, FN1, FNBP1, FOSB, FXR1, FXYD2, FZD5, GPM6A, GRB7, GREM1, GSE1, GSN, GUCY1A1, HBB, HBP1, HECA,
HLF, HMGA2, HMGN4, HOXD1, HSD17B11, ICA1, IDS, IGBP1, IGFBP1, IRS2, ITPR3, JADE2, JAG1, KDM5D, KIZ, KLHL21, KLHL24, KRAS, LETMD1, LGALS3, LIMS1, LMO3, LXN, LY75, MAB21L2,
MAF, MAFF, MAN1A1, MAP7, MIR22HG, MMP13, MTMR11, MTSS1, MXRA7, N4BP2L1, NDN, NDRG1, NMRK1, NPTX2, NPY1R, NR4A2, NT5E, P4HTM, PARP8, PDE9A, PERP, PIK3IP1, PLA2G2A, PLAT, PLCL1,
PLEKHA5, PLPP2, PNRC1, PRKACB, PRKCQ, PTPRO, QPCT, RAB31, RAB40B, RAB4A, RALGDS, RAPGEF5, RGCC, RGS10, SAT1, SELENOP, SEMA3C, SERPINF1, SGK1, SH3BGRL, SLC1A1, SLC25A6, SLC3A1, SLCO4C1, SNHG32,
SOD2, SOX4, SOX9, SPATA7, SPOCK1, ST18, STX1A, SULF1, SYT1, TFPI, TFPI2, TIMP3, TMEM204, TMSB15A, TOMM20, TOX3, TPP1, TRIB2, TUT7, VAT1, VCAN, VNN1, YPEL5, ZFAND1, ZMIZ2,
ZNF277, ZNF292

Decreased expression (108):
ALDH2 HNRNPAB PGK1 PLAC8 RAB5IF SDF2L1 HMGCS1 MCM6 FUCA1 MYCBP GSTM3 TMEM14A GALE MCM10 RRM2 MCM5 DHCR7 ITPR1 FDPS IL1R2 RPN2 PCNA PDIA4 EIF4EBP1 MCM4
EMP2 PIR IARS1 TFRC SCARB1 PRDX1 TIMELESS CCND3 TXNRD1 SNRNP25 SQLE MARS1 FEN1 MATN2 DDIT4 MSMO1 CYB5A SLC7A11 ATP1A2 SKP2 TMPO AKR1B10 MCM2 HILPDA GSTT1
ALG8 IDI1 ALDH3A1 TRIM16 AARS1 YARS1 PHB1 GCLM NR2F6 CDC6 TYMS GBP1 CKAP4 MLLT11 P4HA2 CDC42 BNIP3 SLPI HK2 LRRC59 NOLC1 ABCD3 CTPS1 LMNB1 IGKV4-1
DHCR24 SCD TUBG1 IFI44L NME1 ATP5MC1 BST2 QPRT MYBL2 TARS1 PGAM1 HSPA5 ASCC3 CLU ELAVL1 ASNS CDC25A EIF5A GINS2 ICMT PHGDH NAT1 CTSZ ALDOA RGS1
IDH1 UCK2 MCM3 XBP1 ALDH1A1 POLE2 BCAT1 PPP1R3C
